# SKF-83959

Organism: Homo sapiens
Source: Harmonizome dataset LINCS L1000 CMAP Chemical Perturbation Consensus Signatures
Set type: small molecule perturbation
Association: gene-small molecule associations by differential expression of gene following small molecule perturbation
Measurement: gene expression by L1000 assay

Decreased expression (1):
- KLHDC2 (kelch domain containing 2)
